# CRCGN017_MCF10A.TP53.M_24H:G12

Organism: Homo sapiens
Source: Harmonizome dataset Carcinogenome Chemical Perturbation Carcinogenicity Signatures
Set type: small molecule perturbation
Association: gene-small molecule perturbation associations by differential expression of gene following small molecule perturbation
Measurement: gene expression by L1000 assay

hexachlorophene 11.22 um perturbation at 24 h in MCF10A.TP53.M (Carcinogenome)

Increased expression (1000):
CXCL2, GFPT1, NUCB2, DDX10, HMOX1, CCNA1, MTHFD2, GLRX, AARS1, GOLT1B, CARS1, HYOU1, SQSTM1, LOC128125814, DNAJB9, PYCR1, WIPI1, HERPUD1, PCK2, CXCL3, ATF4, RELB, CHAC1, GARS1, HBA1,
TRIB3, SLC1A4, KCTD5, FOXO4, SLC7A11, CALU, TXNRD1, SARS1, TMEM39A, GOLGB1, GOLGA3, UFM1, AGR2, IFT20, CCDC92, PHGDH, P4HA2, XPOT, ASNS, ARHGEF2, HDLBP, STX5, ARMCX3, NLRP4, SHMT2,
FKBP14, MAP1LC3B, SLC3A2, UGDH, P3H1, IFRD1, FICD, EIF2AK3, LARP6, ARCN1, VSIG2, HSPA13, STC2, DNAJB2, NARS1, TM9SF2, EDEM1, NDEL1, ANKRD11, NBAS, TM9SF3, MANF, VPS11, MAP1B, GATA2,
CIRSR, GMPPA, PDXDC1, MARS1, TRIM8, GTPBP2, BNIP3L, COPB1, CEBPG, CDK5RAP3, CSGALNACT2, GRB10, SERP1, COPG1, COMP, PRAF2, KCMF1, PGM3, COPZ2, CAMTA2, ICAM3, CCPG1, SLC35B1, RWDD2A, ARF4,
INHBE, ALAS1, PHF1, KLHDC2, GORASP2, TES, IER3, SLC2A10, UNC5B, WDR7, ACTMAP, TMEM212, GCC2, LIN37, PSAT1, CHIC2, EIF4EBP1, RAP1GAP, PTGS2, FAM114A1, TERF2IP, ATF6, CDKL3, NANS, FKBP11,
DVL3, MBD1, USO1, NPPA, STT3A, DYNC2I1, SEC24A, WDR19, CUTA, DYRK3, SLC17A5, TXNL1, NPIPB5, DXO, SLC39A14, BBC3, PRSS23, ECH1, CREB3L2, TBC1D8B, PMAIP1, HMGCL, CDPF1, MED8, PGPEP1,
EIF2B4, CALCOCO1, MAP2K5, ZPR1, CEP57, TRIB1, FYN, ERCC5, LYPLA1-TCEA1, NGLY1, CUL7, SEC24D, HABP4, WIF1, SEL1L, STX4, ADGRD2, PJA2, OLFML2B, RABGEF1, ATF3, ELAVL3, PNKP, RBM6, RNF187,
MAFG, ZNF354A, NAT9, KDM6B, R3HDM4, ACVR1, ANKRA2, RABAC1, SLC50A1, DDX42, EIF4A2, SRGN, OSBP, IFT88, SEC13, OSGIN1, NUP58, TUBG2, ZNF23, SLC1A5, CAMLG, BCORL1, TBC1D15, NHLH1, RMC1,
SLC33A1, PARD6A, ANKZF1, TMEM214, MAT1A, ATG2B, CCT6B, DNAJC3, NUPR1, ZBTB22, PPIB, BSDC1, RAP2A, PARP6, TAX1BP1, SNX6, MANBA, AKTIP, UNC50, ZNF419, KAZALD1, GFER, DCAF8, AMPH, PNPLA2,
RPN1, SOCS2, TTC3, SERINC3, FBLN2, LCMT1, TMEM59, GRIN2A, EFEMP2, SIL1, DUSP8, TSPYL2, BICRA, STK10, EFHC1, PHF21A, ARID3A, DNAJB14, SPSB3, STX8, PAPPA2, SNAPC2, COL1A1, CANT1, LIN7A,
UFSP2, GPR45, TMCC2, TBL2, NXPE4, UNC13A, CELSR3, SLC39A7, SEMA5A, TTC17, LRRC49, RCN3, MPPED1, GID4, STX1A, SLC75A1, DNAH7, ABCG1, IQCB1, UBXN7, PRKRA, DDX43, RETN, CYP11B2, SSR2,
SUCO, DIP2A, SYNE3, GMFG, VPS39, MYDGF, YIF1A, SPATA2L, MSRA, ZNF587, KIF3B, SCFD1, VEGFA, SSR4, RAB3GAP1, MBD5, P4HA1, DLGAP4, CD55, TXNDC15, WDR46, USP7, PPP2R5B, ARFGAP1, WARS1,
SEC63, DYNC1LI2, ARMCX6, CDC34, COL16A1, SEC24C, EIF2S2, PXDC1, WFS1, KDM7A, ATM, HSPA5, CHD1, GCC1, LIF, NPFFR1, GARRE1, STAG3, BANP, SLC44A1, CRAT, RSPH10B2, IST1, ACAP2, ZNF358,
MORN1, RNF103, RBMX2, CASK, SEC22B, MAGEL2, SLC38A12, SLC30A3, SLC38A2, ATG13, CREB3L1, MAN2C1, CREB5, P4HB, CSP2, CPLX3, KIF21B, CDKN1B, MACO1, SIRT2, TNP1, ZC3H12A, FKBP9, TCIRG1, TECPR2,
NIT1, PIP5K1C, ZNF385D, TGFB1I1, UGGT2, CTSL, TXLNA, FAM50A, PLPPR4, SNAI1, YJU2B, ARFGAP3, PLAUR, SULF1, RAB8B, UBE4A, DNAJC1, CCDC71, LY6G6F-LY6G6D, LOC127933115, PIGV, NGRN, TNFAIP6, MYRIP, GALK2,
B3GAT1, CSRNP2, HSP90B1, CDK7, PAF1, GNL1, CYP4F11, RAB13, CEBPE, VIPAS39, LOC102724560, COL5A1, ATOSB, PAMR1, MAGED2, CKAP4, NALF1, FHIP2B, PDGFRB, HEXB, TSPY2, ZNF446, RNF113A, UPK3A, RAD17,
CACFD1, THBS3, ADRA2C, ALG11, ZNF778, PROZ, CNPY4, IGF2R, POLI, SH3GLB1, CAMSAP2, SRP19, NOX1, GSE1, ODR4, CHPF, B4GALT3, MSI1, BLVRB, OLFM4, SLC6A9, SEC62, NMNAT2, TNFRSF13B, COL9A2,
AKAP17A, NPC1, AMN, SYT1, POFUT2, WBP4, TBC1D17, ACADVL, SSTR3, HINFP, RIOK2, NFKBIB, OSBPL2, IFT27, CDYL, IDUA, H1-0, PPOX, UBR4, COLGALT2, ADGRG1, ARID3B, ITPR2, NRDC, AZIN2,
PYGB, PTX3, CTF1, NPIPB4, FBN2, OS9, YIPF3, CDK19, ZFAND1, OR10H1, VCY1B, CRELD1, FBXL7, ERMAP, IL11, ZNF580, PTPRD, NFE2L1, ZNF646, BPNT1, GOLGA1, MMAB, HSF4, ZNF423, AP1G1,
ULK1, KDM4C, ZNF506, FUT5, SPTAN1, WHR1, NTRK2, MAP6D1, DMWD, NCOA6, CLIP3, NT5M, TBX6, COL5A2, SUPT3H, MYL6, RASL11B, TFE3, EIF3G, YARS1, NPDC1, IL6, POU6F1, RPS6KA2, SEC31A,
NMRK1, GATAD1, UCN, BDKRB2, BPTF, BAMBI, WBP1L, CA6, IGFALS, RAP1B, HOXA3, EYA2, HAUS2, WBP2, DRC9, SLC38A1, SEC61G, IL33R, PIGL, CEMIP, COPB2, POLH, LETMD1, ATXN2L, HECTD4,
METTL25B, MKRN1, NLGN3, SMAD2, CLK3, HSPBAP1, CCDC28A, C6orf89, MUS81, LTN1, KATNIP, RCN1, WDR13, HTR6, EFCAB6, ZC2HC1C, ICAM5, MSX2, BRAF, GDI1, RUBCNL, KDELR3, SIN3B, ATP2B1, ENOX1,
KEAP1, MDM2, MZB1, PID1, ISLR, HLCS, PPM1A, STAU1, SEPHS2, SAP25, F7, DCUN1D2, SCAND1, WDTC1, SDK2, STXBP2, TXNDC5, KLHDC4, ATG2A, B4GALT7, ATG12, MAP4, SART1, GOSR1, GREM1,
CXCL8, PDE1C, PLA2G4C, COX7A2L, TMEM120B, CTNNA2, MMP3, KCNK1, OLAH, HERC1, COL5A3, TPBG, CD248, GDAP2, CEP290, NGF, TTBK2, PLPPR2, MYO16, CCL20, CATSPERH, ASB1, ACAD10, CD63, PCCA,
IQSEC2, POPDC3, MMP13, MEF2D, POU2AF1, ELF5, HBB, IL1B, LHFPL2, SRPRB, PDIA4, HYI, FZD10, SHC2, ADAM9, ZNF12, SAGE1, MAPK8IP1, TAOK1, COLQ, MMP24-AS1-EDEM2, PIBF1, PPP1R15A, UBXN6, GAA,
KCTD13, MYOD1, LUC7L, KCTD17, INO80B, TTC21B, UFL1, ZNF548, ITFG1, SCN4A, BEST1, NGFR, LCAT, ANKRD26, SIK2, PRKRIP1, MARCHF3, AZU1, KIAA0319, ARMCX2, CCL16, LMBR1L, FKBP6, AMH, VPS9D1,
ZNF222, NOSIP, IRGQ, TFG, DCSTAMP, POLR3D, NCK2, AGAP2, WHRN, DDAH2, AP5Z1, CLBA1, SKIC2, ZFAND3, CCL22, GAREM1, MATN4, KYAT3, PPME1, ADAM12, ATXN1, RAPGEF2, P2RX1, MOSPD2, PCNX2,
IGFBP4, PWWP3A, MALT1, HGSNAT, ZNF212, NOMO3, MMP1, SLC7A10, EIF1B, FGF20, YIPF2, INHBB, TNN, SATB2, PTP4A3, CYB5R2, BIRC2, CNMD, GSDMB, MRC2, TSC1, ZNF451, DAPK2, SLC17A2, KCNG1,
RHOQ, MEOX1, CETN1, OMG, TMEM87A, FXYD7, SERPINA10, TMEM184B, POLD4, CES3, PLIN2, MUC13, GJC2, RLF, SETD5, RUSC2, FNDC3B, NXF2B, TRIP12, NGB, PRELID3A, ARHGEF7, KCND2, TSG101, IFFO1,
LONP2, ZNF768, ARHGEF10, RAB21, SIRT3, GRIA3, ITM2C, VPS52, PCOLCE, ALOXE3, INSR, NT5E, HAGH, COX7A1, GLG1, GYPB, ALPK1, CELF3, MAGED1, COPZ1, N4BP2L1, TBPL1, VPS8, TNKS, GOLGA4,
NFIL3, AGPAT4, UBQLN2, CTIF, CTBS, LDLRAD4, MFGE8, SLC25A14, EEF1AKMT3, PRR36, SHISAL1, ADAMTS2, GABARAPL1, TRPA1, TMEM45A, IFT46, EMILIN2, BRINP1, TPP2, SRPRA, DLX6, MPG, MUC2, GRK1, RTCA,
EMC7, SLC35E2B, IGSF1, CACNA1C, AKR1B10, ACAP1, KIR2DL5A, WNT10B, FLCN, DYNC2H1, TARS1, ATG101, SAMD14, TM6SF1, CNGA1, CLCN3, OXCT2, UAP1, RHCE, TAC3, C2CD2L, PPP1R9A, DDX3Y, MS4A5, RGL2,
GPR63, RING1, SLC4A1, SMOX, TMUB2, IL36R, MAGEH1, ALAS2, MMP16, OR10H3, DOCK3, PUS3, NPRL2, AMPD2, CCS, ABCA5, CSPP1, ZKSCAN3, PHF20, SARAF, SPG7, ZNF444, VGLL4, PNMA3, NELFE,
APBA3, SLC25A38, TRIM56, SLC36A1, ERCC1, PLCH2, ABCC5, CHI3L2, TCF7, GAGE8, MNT, MAPKAPK2, CTXND1, EDNRA, CCNL2, ABI2, GPR162, CLCN7, RNF5, ACKR2, IL36A, METTL22, PRKACG, B4GALT4, KLK14,
MUC3B, ANKRD37, RHBDF1, SDC2, KIAA1614, CNNM2, TSPOAP1, KIFC3, CLDN16, DNAAF11, BTN3A1, ENTPD1, MED13, FBXO40, TRAPPC14, ABCC1, TRPV4, AHSP, MICAL2, DNAJC10, COL11A2, TERF2, LMAN1, PLXNA3, TMEM94,
LMF1, RBP4, HS1BP3, ITGA10, SEMA6B, USP47, PIWIL2, SLC35A1, NFKBIL1, SUPT6H, CDK8, CEP164, ITCH, TSNAXIP1, CXXC1, PROSER1, LTA, MPST, DMTN, ZNF205, SDC4, ATP6V0A1, KCNJ10, ITGBL1, PIM2,
EVA1B, ZNF248, ADGRG3, GJB4, TDRD3, LAX1, KLK15, TCF25, PPM1E, CACNB4, SEC31B, DACH1, NEK11, ASS1, WNT5A, CDK5RAP1, CCDC90B, SART3, GON4L, CUL5, TDP2, LMNA, TCF15, MAPK8IP3, RGS16,
RPS6KA6, GALNT8, AVEN, FAM193A, PIPOX, LOC122539214, RNF122, SRSF4, ALX3, NSUN5, MYL10, TRIM2, RPN2, SHC3, MKS1, SLC6A11, DNAI4, MIIP, ZNF160, ZNF667, CDC16, FBXW7, LOC114841035, HBD, USP9Y,
BAG6, RHOF, NPHS1, COL6A3, CANX, ZNF91, PODNL1, UBXN1, BCAS1, JHY, NR1I3, SHARPIN, PHKG2, TRO, RNLS, SSR3, ZC3H15, CCDC15, GRAP2, DLGAP3, PRH1, RAB3IL1, TMEM184C, SYNDIG1, NADSYN1,
ZFPL1, CEBPD, NDE1, GNL2, OARD1, ICAM1, CYP26A1, ZFR2, EMC10, BRD2, NLRX1, ACAN, KLK1, EIF2B5, CLDN14, DAB2, TNFRSF11A, PACSIN1, IL3RA, CUEDC1, MKNK2, HBG1, TNFSF11, INPP1, G0S2

Decreased expression (939):
UQCR10, MRPL12, C1QBP, DCK, TMEM109, HSPB1, MCM3, STMN1, POLE2, TMEM50A, OAT, BAG3, CDC45, PCNA, ADRB2, PAFAH1B3, G3BP1, RGS2, S100A4, SNRNP25, FEN1, CDC20, HOXA5, HACD3, MSMO1,
MCM6, FASTKD5, AKT1, KIF20A, MCM5, NUSAP1, MYC, GINS2, ANXA2, ASF1B, CDK1, NELFCD, TRIP13, TUBB6, NLRP2B, POLA2, PARP1, MVP, GTF2A2, BZW2, MYBL2, HDAC2, ELOVL6, CENPM, MRPS2,
PGAM4, MRPL16, CD320, TCTA, ZNF274, MCM4, NUP62, NUP85, SRSF3, ZDHHC6, CCNA2, HMGCS1, MCMBP, FASTKD3, GTF3C4, DNM1L, MYCBP, POLR3K, MCM10, MRPS7, SRSF2, GINS1, WDR77, MSN, LDHD,
XRCC6, SUV39H1, ERCC6L, UNG, HSPE1, CRYZ, SLC2A6, CDCA3, HERC6, TMX1, PYGL, GEMIN4, TMEM14A, OXCT1, NDUFA8, ITGAE, IGFBP7, PSMG1, DTL, RFC3, PMPCA, ZNF207, PLS1, MCM7, PDSS1,
ZWINT, C2CD5, SNRPB, PCBD1, JPT2, FGFBP1, IARS2, SINHCAF, CDCA4, DHFR, FN3KRP, SDHB, POLE3, SYPL1, TSEN2, POLR1A, CDC25B, UBR7, UBE2L3, FABP5, PSME3, LMNB1, PSMB3, FXN, NUP160,
PGRMC1, SPC25, HNRNPF, POLR2F, XPO1, PUF60, FKBP5, HNRNPR, ADISSP, TUBB4B, DNMT1, SHMT1, PRPF4, POLR2L, TSPAN6, KIF11, TMPO, DHX9, NELFB, KLK8, LRIG1, DNAJB1, IMPA2, CYCS, PRKAR2B,
NPLOC4, PEX3, SNRPE, OIP5, SESN1, MSH2, IFIT5, TUBA4A, SNRPD3, GYS1, RMI1, COX16, CCDC86, DLGAP5, VRK1, CCND3, RFC2, BCS1L, CLN6, CA9, PRPF31, IL18, TTLL12, ZFYVE21, CTSC,
MAD2L1, BICD2, FOXM1, IFIT1, CHAF1B, LRRC40, SLC25A10, POLA1, NCAPG2, NSDHL, MCM9, RBM14-RBM4, HNRNPA2B1, ATP5MF, ANP32E, CDC6, SSNA1, SUPT16H, ELAVL1, PAXIP1, MDH1, PRKCD, OAS3, XRCC5, SZRD1,
MTHFD1, RIOX1, ZBTB24, UCHL5, ANP32A, CENPU, HAUS7, PFAS, PRPF38B, GINS3, PUS1, AURKB, ITGB1BP1, DPP3, HSD17B10, CAV2, RPIA, BIRC5, NME1, SIGMAR1, TOMM22, YARS2, UBAC1, HNRNPM, PSMD3,
GET3, LOC124905557, ARPC1A, LSM3, CPNE3, GPD1L, FANCI, LOC102724594, VANGL1, SAMHD1, CENPS-CORT, RUVBL1, SETMAR, PYDC1, LOC128966597, SLC25A13, MELK, TMSB10, ERH, LBR, FUS, NCS1, DERA, LGALS3BP, SKP1,
MEGF9, GTF2H5, AMDHD2, CSE1L, MRPS35, PLK1, UBE2G2, NDUFB6, RAD51AP1, TFDP1, MAPKAPK3, MEMO1, RRM2, HSPA1A, BSPRY, CTPS1, MRTO4, TTC27, SNX10, PWP2, HTD2, TUBA1B, GPS1, PSMA3, MAPK13,
HADH, DTYMK, SLIRP, NDUFB3, CSTF1, HACD2, GSTP1, NUP133, RPA3, CRLF3, RBM12, JPT1, PCLAF, ADAM15, RBMS1, SRSF7, LAPTM4B, MAPK1IP1L, DUS1L, VBP1, CENPB, CCT5, CD81, DNAJC15, SNRPG,
HNRNPH2, TRMT5, COQ2, LAS1L, GTF3C2, SMAGP, CENPX, SNRPD2, SCGB1D1, NASP, POLR2K, GJB5, NUP210, TK1, GRSF1, TIMM23, TRAP1, GALNT14, BID, CALM2, YWHAQ, KIF14, TCERG1, ATP5PF, S100A14,
NPR2, NOP56, NAT10, SPPL2A, GALNT11, STOML2, SUMO2, TSPYL1, NEIL3, PAGR1, IDH3B, NME4, DHX29, SELENOW, FKBP1A, IFI44, ARHGDIB, UBE2N, POP5, MOB1A, TMEM177, S100A8, TMEM185B, PITPNB, IRAK1,
DBR1, HMGN2, TDRD7, CLUH, SMARCD2, PRC1, MARCKSL1, ALDOC, HNRNPK, TTK, CDK4, DFFB, P2RY2, TEFM, RFK, SRP9, HDHD5, ESRP2, ATAD2, NYNRIN, RPL23, PRR15L, GRAMD4, PBK, TGFBR2,
TMEM164, RAB5C, CDC23, TMOD3, CAV1, MRPL42, SUCLG2, NCAPH, RACGAP1, ACSF2, ADI1, NUP93, TMEM11, TNFSF10, FAAP100, EXOSC2, THOC7, CYREN, CAPRIN1, RBMX, ARFGAP2, ECHDC1, AGPAT3, COMMD9, CCT7,
HMGB2, HPS6, SPDL1, RBBP4, PPP2R1A, ABCE1, DYNLT3, TUBA1C, GPX3, QDPR, SNRPF, KDM1A, KANSL2, CHAF1A, GPD2, IFRD2, SRMS, APOL6, HS3ST1, ATP5MC3, MX2, RFX5, ASF1A, CENPN, KIF18B,
POLD1, NDUFS3, COQ3, GDE1, PTBP1, AP1B1, HAT1, EWSR1, DNAJC9, CENPA, PIP4K2B, NIPSNAP1, MEIS1, TACC3, COMMD8, TSPAN14, STAT6, HPRT1, EAPP, HARS1, EFEMP1, FIRRM, MPZL1, ATP1A4, UBE3C,
PSTPIP2, RBM23, OAS2, TRIM14, PFN1, YWHAH, SEMA4D, RBBP7, NUDT19, PRMT1, CCNB1, MTX2, CXCL10, PLAC8, PSMA4, NDUFB2, RRM1, UMPS, MSH6, NUBP2, FBXO5, KRT14, TARBP1, SDHAF3, DARS2,
DDX60, URB2, DUT, GTPBP8, MAP3K6, MAT2A, CCT3, NOL11, SPRR1B, PLEKHF2, THUMPD2, TRAPPC3, RTL10, DPYD, KDM3B, PSMD5, ZMYM1, GPR87, SIVA1, OAS1, SF3A1, RNPS1, MRPL39, HOXA7, PHB1,
HNRNPU, ENPP2, HMGB3, RALGDS, SSBP1, DHRS11, PRPF19, CBX1, ARPP19, CAB39, GNAI1, UPF1, STEAP4, MGST2, TOP2A, RHOB, BTBD1, ANAPC15, TOMM6, ITPA, MPDU1, PTPN13, CDC7, CHCHD7, SNRPA1,
NDUFS1, AP5M1, PSRC1, CDC42EP4, SERBP1, FAT2, RAD23B, TRIM32, EIF4G1, HERC5, LCMT2, SPRR1A, PAQR4, ZC3HAV1, UXT, TATDN2, MED21, MTRR, STUB1, SMPDL3A, EPHX3, CASP8AP2, TRA2B, TUBB, MRPS34,
SYNCRIP, IVL, NDFIP1, SNRPA, HOXB2, AK2, BCR, MYD88, HMGN1, SRSF9, SLC2A4RG, PLCB3, PON2, XAF1, ARHGEF3, IFIT3, LARS2, CHMP6, ELAC2, RAN, CD1D, LY6E, CDKN3, TUBA1A, MGAT4A,
BST2, ADIPOR2, SLC37A4, PTGES3, PPA1, ALG6, RIN2, MCAT, COX6C, SNU13, GLO1, B4GALT5, PMF1-BGLAP, S100A2, CAAP1, GATD3, CCNB2, FERMT1, SEPHS1, SOCS5, SLC10A3, DNAJA1, VAMP3, GPR88, CSTF2,
CCNE2, ECD, DNAAF5, RPS6KA4, MRPL19, MCRS1, DDX39A, DDX28, PYCR3, ORC6, PSMD1, BOP1, EIF4E, PA2G4, TAGLN2, EML4, PSMD6, MS4A6A, TAF9B, KLK5, RNPEP, KANK1, ABCC4, CAPN15, CDC123,
ECHS1, WBP11, SORD, RABL6, MINDY1, FKBP1C, PSMB7, APEX1, BBS1, LSM4, ACYP1, MTCH2, RYK, SHROOM2, MRPL46, SRSF1, SLC25A32, PEBP1, HNRNPAB, HLF, P2RY14, PTGER4, CBFB, DAG1, CHEK2,
STK26, CEP55, APOBEC3A_B, RNF103-CHMP3, TSEN34, HNRNPD, SERPINB13, ENTR1, IPO4, MRPL15, TRIM22, PDHA1, ALG8, NEDD8, HMOX2, DDX1, IFI44L, RRS1, INSIG1, PUS7, AGPAT2, CHRNA5, UBE2E1, PAX6, SF3B4,
PFDN1, CDCA8, UBP1, ASPM, PPP1R8, DSG2, MRPS16, ZDHHC13, SFT2D2, WWTR1, ACOT7, COA3, TMEM33, VDAC1, BCLAF1, CDA, PAICS, PNPO, TPX2, UTP3, EHBP1, SUMO4, GMNN, HTR3A, TSPAN4,
KLK6, CLIC3, MRPL44, SLC25A11, GRPEL1, CCL19, LY6D, NUP205, RRP1B, SLC27A2, RANGAP1, IDI1, HJURP, PPP1CA, PXMP4, TIA1, DSCC1, DNTTIP2, P2RY6, MTPAP, SS18L2, ZDHHC24, FBLN5, BLVRA, WDR82,
RFC5, PCF11, CD58, RIDA, DLST, ALAD, USP39, LYRM2, PGC, SNRNP40, TFAM, SH3D19, TXNDC9, MREG, TRMT61B, MAP3K1, DBF4, CLTB, LGR4, TRIP6, IRX5, TJP2, FLNA, RABIF, RPS6KA1,
SNX5, UBA3, MED28, PPP4R3B, PODXL2, TIGAR, TIPIN, AK4, SLC25A1, BRCC3, NAE1, HNRNPA3, NDUFA1, IFIT2, UBAP1, ACACA, KRT13, ARF3, HEATR3, SRSF10, FASTKD2, SF3B3, FAM216A, NUDT1, KCNA3,
PDHB, RAB11A, TRIM21, PHF2, RUVBL2, SMARCE1, CTSV, EBNA1BP2, PRKDC, TSPAN3, CSRP2, MDFIC, CBX3, AURKA, EMP2, NDUFA3, CKAP2, GALNT2, PRDX1, CARHSP1, NOP16, WDR12, PATZ1, GADD45G, STOM,
UBL5, IL4R, TMEM230, ABHD14A, MAPKAP1, HLA-DRB3, AKR1B1, UBE2D1, RNF38, MPZL2, SECTM1, SH3GLB2, ANAPC1, ENG, NDUFS6, LSM5, RPL36A, SNRPB2, SPTLC1, ACLY, GYG1, SAMD9, FGL2, GINS4, LSM6,
QTRT2, DNMT3B, LAGE3, HSDL2, ALDH1A1, SMPD2, HDHD3, RIGI, HTR2B, BRCA1, SDHC, PTCD3, PRCC, PRRG4, AHSA1, SRD5A1, PRMT5, PDLIM2, TMEM165, CWC25, RXRA, S100A10, NCKIPSD, SGCB, PTMA,
SELL, TDP1, NAP1L4, GCH1, NOLC1, APH1A, PIK3R4, DNAJC5, FAH, TCP1, PDZK1, METTL16, RBX1, CAVIN2, SELENOT, HNRNPDL, CUTC, ADGRE1, PPT1, PES1, PITX1, CORO2B, EPHA1, WDR73, PRPS2,
SMIM8, PIMREG, AIFM1, PYY, MRPL3, AUNIP, UGT2A3, SLC43A3, NACC2, ABT1, ADAMTS3, SLC39A4, RAB7A, MTAP, F2R, MRPL40, PDCD2, MRPL35, API5, COL4A2, OASL, TMEM126B, WDR1, NIT2, QRSL1,
TFCP2L1, HDAC1, ENO1, REXO4, P2RX5, PDCD5, ZNF185, SLC44A4, RPS21, MLLT11, DCPS, CDKN2AIP, ENOPH1, NLE1, FGFR3, SYK, NOL8, MTG1, DBI, UNC119B, RPH3AL, TIMM13, SRI, DAZAP1, DHX15,
PICALM, F2RL1, TCF21, RPP25, STARD7, ARHGDIA, CPVL, ELP5, SOD1, EXOSC9, RSU1, CNBP, CBR3, CLCA2
